CPC013 MCF7 24H-c8273-10.0
Homo sapiens, Enrichr library LINCS L1000 Chem Pert

Set type: genes differentially expressed after treatment with a drug or compound
Resource: https://clue.io/

Up-regulated or higher (169):
CKB, TSEN2, FSTL3, H2BC21, DNAH6, APBB2, CCDC106, BCLAF1, CPN2, GLI2, EDNRB, CDKN2D, CAPN3, DUSP22, INTS3, ARHGAP25, CFH, AMELX, CDC25B, GOLGA1, OTOF, ATP2B3, TLCD3A, DGKZ, EDEM3,
FMO2, CHRNG, FOXO4, CHRNA4, CALM1, C1orf35, FFAR2, TCERG1, EHD3, AIRIM, CDHR1, CA14, CBLL1, FBXL6, EIF5B, JPT2, EBP, CAV1, ANKRA2, FERMT2, REX1BD, CD52, C2, GNAI2, GYPA,
C2orf72, CACNG4, CUEDC1, DNAJC22, HIC2, DCAF10, AVIL, CNPY4, APEX1, RAD50, PTGES, SNCA, C9orf40, PIGB, CTBS, ADO, ASRGL1, GNL3L, EEF1D, EPHA3, SPAG7, LAMP5, EIF4EBP2, CRISP1, COMT,
GRHPR, EYA2, PROS1, B3GALT4, TSKU, APOE, H2BC3, H3C11, BAG4, FAH, SYNGR3, FOXI1, CCR9, HEMK1, H2BC8, ECH1, TRAPPC3, DHRS9, CRHR1, CITED2, EGLN2, ZNF768, HRC, ITGB2, CORO1A,
UBQLN2, HOMER2, STX1A, HLA-DQB2, CSK, ACTL8, NOSIP, POU5F1P4, BORCS6, ARID1A, FOXC2, DGCR6L, BHLHE40, GAA, ITGB3, AP3S2, PIK3C2B, CRYZ, APPBP2, CCL18, CDH6, CDCA4, SPDL1, SMC1A, EDEM2,
PPIL2, ERLIN1, ILK, BLK, C2CD5, APEH, ARFGEF2, CROCC, DNAH2, COL19A1, CSPG5, ADH5, CEP76, GABRB3, CELA3B, CPB2, BAIAP2, ERG28, TP53, CAPN10, PPP2R3C, CNR1, ANGEL2, CHMP1B, GINS2,
FDFT1, CST8, MCUR1, CYLD, GFPT1, EIF3B, PNP, ACAT2, ARID5B, TSC22D3, AGK, CREM, AMACR, CTBP2, FBLN1, CACNG5, PPARG, HDGFL3, CACTIN

Down-regulated or lower (149):
TIMM17B, ALOX12, GNAS, ALAD, KCNK15, PNLIPRP1, BCAR3, FOLH1, NR2E3, AMH, HUNK, ERBB2, SATB1, GUCY1A2, COPB2, BCKDHB, TRAM2, CDC16, NRF1, CXCL2, FOXK2, NRIP3, ARSJ, ATXN2, FLJ11292,
ANKLE2, FAM193B, GALE, PEX11A, GJB5, CLN3, ARL1, KDM4B, TXNL4B, EED, EVA1B, NIBAN1, GFI1B, CACNG2, AHCYL2, CASKIN2, CES3, AEBP1, PRKACA, EFCAB14, MSH6, ALDH18A1, ALOX12B, ANKRD12, KNG1,
HYOU1, ANKRD2, LHX1, CDHR5, STAT5B, BBS10, ATN1, GNRHR, NRTN, GARS1, EPN2, TAPBPL, GFRA3, GNAQ, DEGS1, ATP2A3, ADAM5, AMD1, NFIB, GAS7, CIITA, GRAMD4, ACTB, DUSP3, E2F4,
CDC14A, CACNG1, ASTN1, ZNF329, JMJD6, IKBKE, CHMP6, RPS6, CCT5, CNOT4, CENPA, ENTPD7, GFRA4, ITPK1, DMP1, DPF2, HUS1, ARNT, NR4A3, IPO7, CHRNA5, FXYD3, NTRK2, KRIT1, ANKHD1,
EXOC2, PIP4K2B, DIO2, BCL6, APOBEC1, CAPN3, EIF4EBP1, GABRG2, GINS3, KCNMA1, NRSN2, B4GALT4, ADCY1, ANK2, ANKRD13C-DT, PRMT8, TOR1A, DLX4, GABPB1, AGGF1, CD7, AMBRA1, AKAP13, KERA, GPX7,
SHLD2, KYAT3, CDH18, ATP9A, LRRC41, ABHD2, CCR4, FGF18, FCAR, MTCL1, FGFR3, RASA1, ADAM3A, IL16, SACK1E, MAPK9, CCDC144A, ARHGAP26, DUSP4, ADGRE3, C2CD2, ST3GAL5, DFFB, H2AC16
